Organism: Rattus norvegicus
Source: Enrichr library DrugMatrix
Set type: genes differentially expressed in rat or human cells and tissues after a compound
Resource: https://ntp.niehs.nih.gov/drugmatrix/

Up-regulated or higher (300):
Acadm, Cpeb4, Slc22a1, Carhsp1, Pnp, Golga7, Farsb, Grpel1, Apoa2, LOC685548, Aadat, Slco1a1, Rbp1, Nme2, Auh, Phb2, Akr1c14, RGD1564906, Ppp1cb, Asgr1, Ankrd13c, Slc25a3, Ppa1, C1h19orf12, Serpina3c,
Slc40a1, Magt1, Arf4, Mrpl18, Dhtkd1, Tmem50a, Cxcl9, Selenop, Abcc2, Sec11a, Ghdc, Ctsc, Rps15, Dusp11, Hacd2, Ndufb11, CES5, Tubb4b, Pemt, Zfyve21, Psma1, Cyp2c22, Nedd4, Rnf5, Zfand6,
Akap4, Popdc2, Sc5d, Atp5pb, Ephx1, Nit2, Vps29, Snx3, Mrpl15, Srd5a2, Mpc1, Glul, Cyp2c11, Cyp3a18, Papola, Agxt2, Lamtor2, LOC120101643, Cyb5a, Selenof, Akr7a3, Mrps33, Mrpl17, Rb1, Anpep,
Gclm, Aox1, Adi1, Ptgr1, Gstt3, Usp18, Nt5e, Ppp2r1b, Vegfa, Alb, Acyp1, Hsd17b2, Kynu, Pabir1, Hadh, C4bpb, Comt, Prdx4, Gbe1, Cnn3, Pdia4, C5h1orf210, Gk, Cdh17, Hibadh,
Ei24, Hnrnpk, Nlgn2, Slc2a2, Ccl22, Rnls, Fkbp1a, Enpep, Tsc22d1, Serp1, Dynlt3, Cpb2, Enpp2, Os9, Snrpel1, LOC302085, Bri3, Tmed10, Ppp2r5e, Spcs3, Psma6, Aldh3a2, Gnpnat1, Gadd45a, Glod5,
Havcr1, Cp, Rfc1, Dnajc3, Bzw1, Fam162a, Prdx1, As3mt, Ctsh, Atp6ap2, Isca2, Ddc, Tgoln2, Gys2, Tent2, Dnajc12, Ndel1, Mbl1, Pnrc2, Dstn, Nfe2l2, Serpind1, Icam1, Psmc5, Smim14,
Gsta2, Aadac, Cxcl12, Stradb, Vdac2, Ldha, Hao2, Tceal9, Trappc13, Lrp11, Suclg1, Perp, P4hb, Dennd5a, Npm1, Smpd1, Ssx2ip, Mdh2, Pigr, Hmgn1, Sdf4, Rnf128, Ebp, Dram2, Jun,
Pdcd6ip, Rdh16, Fech, Pnrc1, Chmp5, Atp6v1f, Acaa2, Tram1, Txn1, Mrfap1, Uqcrc2, Cycs, Plbd2, Stt3b, Pfdn5, Plk2, Tmed2, Slc10a1, Ugdh, Nqo1, Faap24, Rps8, Sult2a1, Pon2, Slc39a8,
Mpdu1, Ccl6, Ssr2, Nipsnap1, Plg, Hsbp1, Ppp3r1, Hsd17b6, Timm23, Capn6, Maob, Pole4, Cmpk1, Gchfr, Serpinb9, Gdi2, Tceal8, Nsdhl, Rmnd1, Slc19a2, Bcap31, Otc, Serpina10, Mal2, Ubl3,
Itih4, Rnase4, Cept1, Gstm1, Cdc42, Pianp, Spp2, Tmem14c, Xylb, Rps19, Tarbp2, Map2k5, Churc1, Mtch2, Flna, Shfl, Id3, Ldhal1, Dpyd, Pgrmc1, Timm8a1, Sub1, Sdhd, Cd1d1, Cth,
Tspan12, Psme1, Gjb1, Baat, Osbpl9, Tm4sf4, Tmem9b, Smad5, Fabp7, Ebpl, Cdo1, Insig2, Apcs, Cltc, Cyp2c6, Abcb11, Id2, SULT1C1, Itih3, Sec11c, Npc2, Fads1, Scp2, Upb1, Rheb,
Rps20, Calm2, Laptm4b, Uqcrh, Ssna1, Ces1c, Tpt1, Apoc1, Mtpn, Dio1, Sod1, Rnf181, Marchf6, Hhex, Slc39a4, Dab2ip, Akr1d1, Vdac3, Zfp36l1, Lypla2, Irf2bpl, Mgst1, Kank1, Nipsnap3a, Cdh1

Down-regulated or lower (300):
Abat Abcc6 Abhd17c Acaa1b Acadl Acads Acadvl Acox2 Acsl1 Acsl4 Acta2 Adh1c Adhfe1 Adra2b Ahcy Aifm1 Akr1a1 Alas1 Amfr Ammecr1l Anapc11 Ang Anxa2 Apoa5 Apoe
Asic3 Aspg Asxl1 Tat Atp1b1 Atp5f1a Atp5f1c Atp5f1d Atp5mc3 Atp6v0b Avpr1a Azgp1 Bach1 Banf1 Bola1 C3 C4bpa Ca3 Cavin3 Cbs Cd302 Cd74 Cdv3l1 Cebpa Cfap20
Cfi Cisd3 Cldn3 Clk4 Clu Col18a1 Cops4 Cops9 Copz1 Cox19 Cox7b Creg1 Ctdsp1 Cuta Cyp2e1 Cyp2f4 Cyp3a23-3a1 Cyp4f6 Cyp7a1 Dapk1 Dcaf4 Dcxr Degs1 Depp1 Dexi
Dgat2 Dhrs1 Dnase1l3 Dnpep Dusp2 Echs1 Eci3 Eef1b2 Eef2 Egfr Ehhadh Eif2s1 Eif3g Eif4a1 Etfb Ethe1 F10 Fads2 Fahd1 Fahd2a Fam120a Fam98a Fasn Fbp1 Fbxw5
Fcna Fetub Fgb Fmo3 Fos Ftcd Fth1 Furin G0s2 Gamt Gc Gcgr Gck Gckr Gdf15 Glyatl2 Gnmt Gspt1 Gsta3 Hacl1 Hal Herpud1 Hmga2 Hp Hrg
Hsd17b10 HSD3B Hsd3b7 Hspa5 Hspa8 Hspe1 Ier2 Il6r Inhbe Ip6k1 Jkamp Katnbl1 Kcna2 Kctd6 Kdelr1 Khk Klf15 Klf9 Kmo Lamp1 Lcat Lman1 LOC100125365 LOC366772 Lrp1
Macrod1 Mat1a Med23 Mfsd2a Mgat2 Mgat3 Mgat4b Mgmt Mif Mpnd Mpp1 Mrpl28 Mrps5 Msrb1 Mst1 Myh9 Napa Ndufa3 Ndufa5 Ndufb8 Ndufv2 Nit1 Nob1 Nop9 Nptxr
Nr1h3 Nr1h4 Nrbp2 Nsun2 Ntmt1 Nudt4 Nupr1 Orm1 Osgin1 Pah Papss1 Papss2 Pbld1 Pccb Pck1 Pdia3 Peli1 Pfkfb1 Pgap6 Phlda3 Pitpnb Pkdcc Pklr Pld2 Plec
Plpp3 Pmpca Pmvk Pnpla2 Polg2 Pon1 Ppcs Ppp1r3c Ppp4r3a Prodh2 Prph Psmb3 Psmb7 Psmc2 Psmc4 Psmd4 Psme4 Pts Puf60 Pxmp2 Pxmp4 Rab17 Rarres2 Rbm10 Rbm8a
Rcl1 Reep6 Retsat RGD1561181 RGD1563521 Rida Rnf10 Rpl10a Rpl12 Rpl23 Rpl32 Rpl39 Rpl6 Rps11 Rps17 Rps3a Rps6 Rpsa Rrp7a Samm50 Sar1b Scarb1 Sdc2 Sdhb Sds
Selenbp1 Sephs2 Serpina11 Serpina3m Serpina3n Serping1 Sert1 Shmt2 Slc22a18 Slc22a7 Slc25a10 Slc27a2 Slc6a13 Slco2b1 Slpi Snx5 Sparc Sqor Srrm2 Stac3 Stat2 Stat3 Sult1e1 Swi5 Tacr1
Tars1 Tbca Tcp1 Tmbim6 Tmem150a Tmem176a Tmem205 Tob2 Tollip Trim27 Tsku Tst Ttc1 Ttn Tuba1b Ube2g2 Ugp2 Ugt2b15 Urah Uso1 Usp2 Wbp1l Wbp2 Zfp189 Zfp354a

Set: Acyclovir-330 mg/kg in Saline-Rat-Liver-5d
